# CPC013 HEPG2 6H-hy-10992-10.0

Organism: Homo sapiens
Source: Enrichr library LINCS L1000 Chem Pert
Set type: genes differentially expressed after treatment with a drug or compound
Resource: https://clue.io/

Up-regulated or higher (34):
- ABCD3 (ATP binding cassette subfamily D member 3)
- ACSF2 (acyl-CoA synthetase family member 2)
- ADH5 (alcohol dehydrogenase 5 (class III), chi polypeptide)
- ANK2 (ankyrin 2)
- AOX1 (aldehyde oxidase 1)
- ARHGAP26 (Rho GTPase activating protein 26)
- BTF3P11 (basic transcription factor 3 pseudogene 11)
- CBFA2T2 (CBFA2/RUNX1 partner transcriptional co-repressor 2)
- CGA (glycoprotein hormones, alpha polypeptide)
- CLPX (caseinolytic mitochondrial matrix peptidase chaperone subunit X)
- CYFIP1 (cytoplasmic FMR1 interacting protein 1)
- DICER1 (dicer 1, ribonuclease III)
- DSP (desmoplakin)
- ELK4 (ETS transcription factor ELK4)
- FCN1 (ficolin 1)
- GABBR2 (gamma-aminobutyric acid type B receptor subunit 2)
- GABRP (gamma-aminobutyric acid type A receptor subunit pi)
- HAVCR1 (hepatitis A virus cellular receptor 1)
- HES1 (hes family bHLH transcription factor 1)
- KIAA0319L (KIAA0319 like)
- KNG1 (kininogen 1)
- KRT16 (keratin 16)
- KRT5 (keratin 5)
- MARS1 (methionyl-tRNA synthetase 1)
- MEAK7 (MTOR associated protein MEAK7)
- NR0B1 (nuclear receptor subfamily 0 group B member 1)
- NR0B2 (nuclear receptor subfamily 0 group B member 2)
- NR2E3 (nuclear receptor subfamily 2 group E member 3)
- NRSN2 (neurensin 2)
- OXCT1 (3-oxoacid CoA-transferase 1)
- PVR (PVR cell adhesion molecule)
- RETSAT (retinol saturase)
- SLC25A46 (solute carrier family 25 member 46)
- TGM2 (transglutaminase 2)

Down-regulated or lower (70):
- ABCA5 (ATP binding cassette subfamily A member 5)
- ABCA6 (ATP binding cassette subfamily A member 6)
- ANKRA2 (ankyrin repeat family A member 2)
- APEH (acylaminoacyl-peptide hydrolase)
- APOC4 (apolipoprotein C4)
- APPBP2 (amyloid beta precursor protein binding protein 2)
- ARHGAP25 (Rho GTPase activating protein 25)
- ARPP19 (cAMP regulated phosphoprotein 19)
- ASGR2 (asialoglycoprotein receptor 2)
- ATXN10 (ataxin 10)
- BMP15 (bone morphogenetic protein 15)
- C2 (complement C2)
- CA4 (carbonic anhydrase 4)
- CAPG (capping actin protein, gelsolin like)
- CAPN10 (calpain 10)
- CARD10 (caspase recruitment domain family member 10)
- CARMIL1 (capping protein regulator and myosin 1 linker 1)
- CARTPT (CART prepropeptide)
- CBS (cystathionine beta-synthase)
- CCDC144A (coiled-coil domain containing 144A)
- CCL5 (C-C motif chemokine ligand 5)
- CDC14B (cell division cycle 14B)
- CEP85 (centrosomal protein 85)
- CGREF1 (cell growth regulator with EF-hand domain 1)
- CH25H (cholesterol 25-hydroxylase)
- CHMP6 (charged multivesicular body protein 6)
- CHN2 (chimerin 2)
- COIL (coilin)
- COLGALT2 (collagen beta(1-O)galactosyltransferase 2)
- COPE (coat protein complex I subunit epsilon)
- COPZ2 (coat protein complex I subunit zeta 2)
- CTNNA1 (catenin alpha 1)
- CYB561D2 (cytochrome b561 family member D2)
- DENR (density regulated re-initiation and release factor)
- DHX9 (DExH-box helicase 9)
- DPF2 (double PHD fingers 2)
- DR1 (down-regulator of transcription 1)
- EED (embryonic ectoderm development)
- EHMT1 (euchromatic histone lysine methyltransferase 1)
- EIF4EBP2 (eukaryotic translation initiation factor 4E binding protein 2)
- EML3 (EMAP like 3)
- ENDOU (endonuclease, poly(U) specific)
- ENPP1 (ectonucleotide pyrophosphatase/phosphodiesterase 1)
- ERN1 (endoplasmic reticulum to nucleus signaling 1)
- FAM13A (family with sequence similarity 13 member A)
- FAM149B1 (family with sequence similarity 149 member B1)
- FGF5 (fibroblast growth factor 5)
- GNAS (GNAS complex locus)
- HADHB (hydroxyacyl-CoA dehydrogenase trifunctional multienzyme complex subunit beta)
- HDAC6 (histone deacetylase 6)
- HTR5A (5-hydroxytryptamine receptor 5A)
- IDUA (alpha-L-iduronidase)
- IFT81 (intraflagellar transport 81)
- ITPR1 (inositol 1,4,5-trisphosphate receptor type 1)
- JPT2 (Jupiter microtubule associated homolog 2)
- KIF14 (kinesin family member 14)
- KLHL21 (kelch like family member 21)
- MELK (maternal embryonic leucine zipper kinase)
- NPM1 (nucleophosmin 1)
- PI3 (peptidase inhibitor 3)
- PLS1 (plastin 1)
- RAI14 (retinoic acid induced 14)
- RFX5 (regulatory factor X5)
- SH3BP5 (SH3 domain binding protein 5)
- SLC5A6 (solute carrier family 5 member 6)
- SMNDC1 (survival motor neuron domain containing 1)
- TSPAN4 (tetraspanin 4)
- TXNRD1 (thioredoxin reductase 1)
- YJU2 (YJU2 splicing factor homolog)
- ZMIZ1 (zinc finger MIZ-type containing 1)
